Gene list: BRD-K19011391
Species: Homo sapiens
Database: Harmonizome dataset LINCS L1000 CMAP Chemical Perturbation Consensus Signatures
Set type: small molecule perturbation
Association: gene-small molecule associations by differential expression of gene following small molecule perturbation
Measurement: gene expression by L1000 assay

Increased expression (232):
CRYAB PYGL HLA-B UBL3 ATP2B4 RSU1 NCSTN OLFML3 SLC9D1 PLAA CTSB ATP2C1 GPX3 TRAF3 YES1 ALX1 SYNE3 PMP22 FYN EHBP1 EIF3F FAM107A CLIP3 PAMR1 MYL7
SEPTIN11 ZNF106 GAA ASAP3 LAMP1 TCEA2 GDF5 SPTAN1 SSH1 AGT MALT1 ERCC5 CSF1 USP24 HDAC4 MYH6 MYL9 RERE GCNT1 PRCP MDFIC KIF1B APLNR TEX261 KCNQ1DN
STXBP1 DENND2B AGPAT1 BBS1 AK1 UNC119B STAT6 CNN3 HOOK2 MYO10 MAVS ATP9B SMPD1 TPM1 SMARCA1 TGDS HERC1 CEMIP2 PXN DHX29 ARPC1A EMP1 FIBP AKAP9 BEX3
DST RRAGD NISCH ENOSF1 TUBB3 HLA-A ZSCAN18 NMB GH1 WDR37 HTATIP2 DOCK9 TBC1D5 DRC11 MTCH1 NMRK1 BEX4 UBAP2L TPCN1 CDC42BPB IQGAP1 SRGAP3 ARHGAP12 STK24 NNT
GPATCH8 TYRO3 FAM171A1 PPP2CB SIK2 PHLPP1 PDIA5 MAGED1 MBOAT2 GCLM ATP2A2 SSRP1 FAM124B CEBPD TBX19 POU6F1 CRNN BMERB1 HEY2 IQCE KDM1A PEX6 IL6ST BST1 FGD1
TNC ZDHHC18 TRAF3IP2 LMNA NYNRIN FBN1 FOLR1 PDE7B EIF4G3 PODXL PALLD BTBD3 BCL2 CASR BAZ1B CHD7 PITRM1 GOLGA4 TFE3 CHI3L2 SPP1 HEG1 SORBS2 MFAP2 ZFHX3
UBE2L6 PEX19 ARMCX2 FOCAD SPRR2B CDC50A OSBPL11 ABTB2 UPF3A GLDC PHF3 ZDHHC13 EXTL2 CAPN1 CD74 PFN2 BACH2 TBC1D1 ABCD4 CDK16 HIPK1 TTLL1 PPA1 TP53I3 PRAF2
ADAMTS2 PIP4K2B E2F8 NIPSNAP1 DGKD PCDHGA3 EGFR SMARCAL1 EYA3 GMDS LCK DHX57 KPNA3 CSRP1 NLRP2 TIPARP CD226 SCAMP3 GYS1 SMARCD1 CLIP1 PRSS53 KHSRP MBTPS1 BACE2
NPR3 ITPKB PHF11 DENND5A LRP1 ARHGAP17 PCBP1 TUT4 FTSJ1 CCL17 TP53BP2 MMRN1 GHRHR S100A3 GALC HOXB2 WDR1 UCHL1 DCBLD2 SENP6 RIPK2 TRIP6 DYRK1A VPS13B KIF2A
BCL7B CDA GALNT2 ITGB2 DNASE1L1 ADAM9 TRDMT1

Decreased expression (349):
GUSBP3, GRM3, HTR4, POPDC2, DNMT3L, GTF2H3, PRR11, SPOCK3, NME6, HTR1E, FFAR2, TUBD1, SLC4A8, ASB8, TBX4, OR3A1, XRCC2, ZNF652, HESX1, IGF2BP1, SCAI, STXBP5L, MFSD11, THG1L, CRYBB2P1,
GLOD4, FAABTP, RFPL1S, VEZT, PHC3, SLITRK2, ZNF611, ELP6, CSRNP3, TMEM63A, GRM7, FLCN, HSF4, BCAS1, KCNAB1, PIGL, SBSPON, ZNF721, SSTR3, GABRA2, POLR1B, H4C1, UBQLN4, RIMS2, LRRC37A3,
ATP8B1, SSPN, LDB3, LINC01587, BRME1, LPAR4, FRMPD4, NR1H4, LINC00474, TOM1L1, ZNF562, DIP2A, CYP4F2, NPIPB3, NFE2, PTRH2, ENOX1, ALDH3B2, ATP5PO, VIP, SHC3, PIN4, LIAS, SLC49A3, SLC27A5,
SLC44A1, LAMP5, ADGRE2, QTGAL, KPNA1, CDH10, ZNF160, TMEM268, TMEM40, MYO7B, MOB3B, ZNF345, FBXW12, GTPBP10, ZNF506, IFNA14, CC2D2B, INHBC, DLGAP2, DAPP1, GRIA3, GOLGA6A, MOBP, EIF5A2, CACNG3,
RIMS1, ARF6, RAPGEF3, ZNF362, ALPK1, PCLO, PPFIA2, PKDREJ, TAS2R3, CCDC121, MAPKAPK5-AS1, ABCB1, ERI2, PCDHA10, OXSM, NDUFAF7, SNRPD3, ADAT1, DCAF16, CBX3, GABRA4, S100G, LZTS1, TAF13, OCEL1,
ZKSCAN7, POLR1D, KIAA1614, MED31, HOXD1, DBF4B, CDH8, PPCS, FCHO1, MAP2K7, SNRPN, THAP7, NUP214, LRRTM4, NBR2, RFNG, HAUS2, THAP10, H2AC18, LYL1, PPCDC, RPAIN, DOHH, CENPBD2P, ZBTB24,
PTPN1, ZSCAN12, ZNF701, DHODH, GGPS1, ABCA12, FBXW7, REX1BD, OGN, SEMA3E, INTS7, LHCGR, PLA2R1, GPR157, PLSCR2, ADGRF1, IL1A, GPC5, CASP5, EPPIN, SUPT4H1, MAPK11, ZNF74, IL13RA2, PPP1R12B,
F2RL3, IGSF9B, PLEKHA2, PPEF1, BORCS6, PVT1, TMOD2, ITGA1, MEG3, XPO4, ABHD18, SLCO4A1, GGCT, KIAA0319L, ZP2, MST1, ATRNL1, SLC16A10, HCRTR2, VENTXP1, AUNIP, PGK2, RYBP, PXMP4, COA7,
KRT32, MAGT1, PURG, PGM5, TRPV6, TMEM53, DSC1, EXT1, GPATCH4, HSD17B2, SEMA6A, MRPL46, TSKS, TDRD1, MCM5, ZNF224, RASL11B, KCNJ5, FABP6, ABCD2, GRM5, ZNF426, P2RY1, ZNF136, TRIM2,
ROR2, TPMT, SYCP1, ZNF675, ZSCAN9, TEX264, ISG20L2, SLC25A12, HCK, CNKSR2, TTLL7, DMP1, PDC, ZNF500, TYW2, LRRC49, TAS2R4, DCAF7, ERC2, RPUSD2, ZNF696, NBEA, PRIM1, TAOK1, ZNF770,
SMPD2, MYH15, ESR2, MRM3, HILPDA, NUDT2, MCM6, ICAM5, EPN3, CDK5RAP1, EGLN3, TEX12, C8G, TRIM45, ZDHHC8BP, FAAH, PMFBP1, CDS1, DGKB, PAGE4, H2AC25, KCNMA1, DCLK2, PRKG1, NUP43,
LDB1, POLR3G, SLC25A17, UNC5C, SPN, TAF1B, ZNF430, CCNJL, TARS2, USP53, NOX3, GRIN2B, ARSF, NELL1, IKZF2, STXBP2, UCN, TUBB4A, NAA80, HUS1, ZMYM1, GPRASP3, KCNJ8, PPT1, PKD2L2,
PRPS2, STARD5, SMG1, ZNF280B, CLEC4E, TES, ETS2, DPEP3, PID1, MGST2, ELP5, AOX1, MRPL52, POGLUT1, SPAG4, SLC26A3, MAP3K20, ADAM17, ITPKA, NUBPL, CAPN6, MCAT, H1-3, BRS3, TRPM8,
RAB40A, NDUFA6, MRPS11, ZNF654, BTBD18, C7, CDCP1, SPINT3, ZPBP, ZNF669, TCF21, ADAM22, CHML, LRIG2, TAS2R8, SCN2A, ZNF35, SNAP29, RBMX2, STAG3L4, ANTKMT, NDUFA9, CDADC1, NUFIP1
